Gene set: BRD-K14939371_-666_MCF7_6.0_h_10.0_um
Species: Homo sapiens
Database: Harmonizome dataset LINCS L1000 CMAP Signatures of Differentially Expressed Genes for Small Molecules
Set type: small molecule perturbation
Association: gene-small molecule associations by differential expression of gene following small molecule perturbation
Measurement: gene expression by L1000 assay

Increased expression (41):
- RHOBTB3 (Rho related BTB domain containing 3)
- TST (thiosulfate sulfurtransferase)
- TIPARP (TCDD inducible poly(ADP-ribose) polymerase)
- ANXA4 (annexin A4)
- BTBD3 (BTB domain containing 3)
- ANXA3 (annexin A3)
- COL4A5 (collagen type IV alpha 5 chain)
- GRN (granulin precursor)
- MATN2 (matrilin 2)
- SLC38A1 (solute carrier family 38 member 1)
- TFAP2A (transcription factor AP-2 alpha)
- NID2 (nidogen 2)
- CD24 (CD24 molecule)
- BASP1 (brain abundant membrane attached signal protein 1)
- IL6ST (interleukin 6 cytokine family signal transducer)
- HOXB6 (homeobox B6)
- PDCD4 (programmed cell death 4)
- KRCC1 (lysine rich coiled-coil 1)
- KLK11 (kallikrein related peptidase 11)
- QPCT (glutaminyl-peptide cyclotransferase)
- COL11A1 (collagen type XI alpha 1 chain)
- FOSL1 (FOS like 1, AP-1 transcription factor subunit)
- ANKRD10 (ankyrin repeat domain 10)
- PBX3 (PBX homeobox 3)
- TXNIP (thioredoxin interacting protein)
- SESN1 (sestrin 1)
- FZD5 (frizzled class receptor 5)
- LAMP1 (lysosome associated membrane protein 1)
- 1060P11.3
- TCFL5 (transcription factor like 5)
- GSTM3 (glutathione S-transferase mu 3)
- NBPF10 (NBPF member 10)
- KLK10 (kallikrein related peptidase 10)
- SERPINE2 (serpin family E member 2)
- COL9A3 (collagen type IX alpha 3 chain)
- BTG2 (BTG anti-proliferation factor 2)
- AKAP8L (A-kinase anchoring protein 8 like)
- GOLGA8B (golgin A8 family member B)
- SAT1 (spermidine/spermine N1-acetyltransferase 1)
- MAP7 (microtubule associated protein 7)
- SIK1 (salt inducible kinase 1)

Decreased expression (31):
- AK4 (adenylate kinase 4)
- AQP9 (aquaporin 9)
- C1orf115 (chromosome 1 open reading frame 115)
- CRABP2 (cellular retinoic acid binding protein 2)
- CX3CL1 (C-X3-C motif chemokine ligand 1)
- CXCL12 (C-X-C motif chemokine ligand 12)
- FBXL12 (F-box and leucine rich repeat protein 12)
- FCGBP (Fc gamma binding protein)
- GALNT6 (polypeptide N-acetylgalactosaminyltransferase 6)
- GIMAP6 (GTPase, IMAP family member 6)
- HMGCS1 (3-hydroxy-3-methylglutaryl-CoA synthase 1)
- IFI44 (interferon induced protein 44)
- IFI44L (interferon induced protein 44 like)
- JMJD6 (jumonji domain containing 6, arginine demethylase and lysine hydroxylase)
- KRT15 (keratin 15)
- MAGEA12 (MAGE family member A12)
- MAGEA3 (MAGE family member A3)
- MAGEA6 (MAGE family member A6)
- MDK (midkine)
- MMP9 (matrix metallopeptidase 9)
- MSMO1 (methylsterol monooxygenase 1)
- MT1X (metallothionein 1X)
- MYH11 (myosin heavy chain 11)
- POLG2 (DNA polymerase gamma 2, accessory subunit)
- PRKCB (protein kinase C beta)
- PTN (pleiotrophin)
- S100A2 (S100 calcium binding protein A2)
- SLC39A8 (solute carrier family 39 member 8)
- SMURF2 (SMAD specific E3 ubiquitin protein ligase 2)
- SPINK1 (serine peptidase inhibitor Kazal type 1)
- SQLE (squalene epoxidase)
